CPC006 VCAP 6H-BRD-A31107743-0.09
Homo sapiens, Enrichr library LINCS L1000 Chem Pert

Set type: genes differentially expressed after treatment with a drug or compound
Resource: https://clue.io/

Up-regulated or higher (168):
ACP1, ACTN2, ADAM10, ADCY2, ADH5, ADRA2A, AKR1C2, ANP32A, AP2S1, APEH, APOL3, APOL5, ARHGAP33, ARID5A, ASMT, ASRGL1, ATP11A, ATP11B, ATP2C1, B9D2, BBLN, BLOC1S1, BUB1, C2CD5, C5,
CBLL1, CCL25, CD40, CDH3, CDHR1, CDKL1, CEP76, CFLAR, CHEK1, CHMP1B, CHRM3, CHRNA9, CHST5, CLEC7A, CNPY2, CNTN1, COL8A2, COPS7A, CORIN, CORO2B, CORT, CPA4, CRTAP, CTF1, CUL5,
CYP2J2, CYP2W1, DCAF10, DGLUCY, DNAH9, DNMT3L, DSC2, DTX3, DYNC2LI1, DYRK1A, EDA2R, EIF5A, ENSA, ENTPD1, EPN2, EPOR, ERC2, ERLIN1, FBXL12, FBXO9, FDFT1, FLAD1, FOXE1, FRMPD1, FRS3,
FSCN1, GADD45A, GCFC2, GDI2, GRID2, HBEGF, HCRTR2, HDAC1, HLA-B, HSD17B11, IFNA2, ITPR3, JUN, KIF5C, KLHDC2, MAIP1, MAP2K3, MBNL1, MNAT1, NQO2, PDLIM1, PKP3, PLP1, PLS3, PLSCR2,
PLSCR4, PLVAP, PLXDC1, PLXNA1, PLXNB1, PODXL, POLE2, POLR2J, POLR3F, POP5, PPARG, PPP1R14B, PREPL, PRKAG2, RADX, RBCK1, RBM15B, RFPL2, RFX1, RGS5, RIMS2, RNASEH2A, RPA2, RPL18, RPL31,
RRP8, SERPINB3, SIKE1, SLC17A2, SLC22A1, SLC22A5, SLC25A13, SLC27A3, SLC29A1, SLC30A10, SLC35E2A, SLC38A6, SLC38A7, SLC3A2, SNAPC3, SNCA, SOD2, SPINK2, SPN, SPPL2B, SQLE, SRC, SRGN, SRPK3, SSBP2,
SSTR3, STX1A, STXBP2, SYK, TCF7, TIGAR, TPM1, TRIM13, TRMO, UNC93B1, VCAN, VEGFA, VWA7, XBP1, YJU2, ZNF132, ZNF821, ZWINT

Down-regulated or lower (23):
VPS26C TEAD3 KARS1 QKI FZD7 SEC63 EML3 HSPA1A LINC01565 CEP85 KIF22 CCL5 SLC25A46 LHX1 GNA11 CCL22 BAG3 FAM120A ACOX1 EHMT1 FAM149A EID1 CALHM2
